Organism: Homo sapiens
Source: Harmonizome dataset Tahoe Therapeutics Tahoe 100M Perturbation Atlas
Set type: drug perturbation
Association: gene-drug perturbation associations by differential expression of gene following drug perturbation
Measurement: gene expression by RNA-seq

Increased expression (100):
- PALM2AKAP2 (PALM2 and AKAP2 fusion)
- LAMC2 (laminin subunit gamma 2)
- ST3GAL6 (ST3 beta-galactoside alpha-2,3-sialyltransferase 6)
- MTSS1 (MTSS I-BAR domain containing 1)
- MSN (moesin)
- POTEF (POTE ankyrin domain family member F)
- ASPH (aspartate beta-hydroxylase)
- SLCO4A1 (solute carrier organic anion transporter family member 4A1)
- KIAA0040 (KIAA0040)
- PODXL (podocalyxin like)
- HMGA2 (high mobility group AT-hook 2)
- LUZP1 (leucine zipper protein 1)
- EFNA5 (ephrin A5)
- CEMIP (cell migration inducing hyaluronidase 1)
- LRRFIP1 (LRR binding FLII interacting protein 1)
- PDLIM5 (PDZ and LIM domain 5)
- BCAR3 (BCAR3 adaptor protein, NSP family member)
- RNF217 (ring finger protein 217)
- THSD4 (thrombospondin type 1 domain containing 4)
- SLC35F3 (solute carrier family 35 member F3)
- PDE4D (phosphodiesterase 4D)
- RIN2 (Ras and Rab interactor 2)
- CD55 (CD55 molecule (Cromer blood group))
- SMAD3 (SMAD family member 3)
- NTSR1 (neurotensin receptor 1)
- ABL2 (ABL proto-oncogene 2, non-receptor tyrosine kinase)
- SIK3 (SIK family kinase 3)
- LMO7 (LIM domain 7)
- RASAL2 (RAS protein activator like 2)
- HIVEP3 (HIVEP zinc finger 3)
- AMOTL1 (angiomotin like 1)
- EGR1 (early growth response 1)
- GBE1 (1,4-alpha-glucan branching enzyme 1)
- NFATC2 (nuclear factor of activated T cells 2)
- KCNMA1 (potassium calcium-activated channel subfamily M alpha 1)
- PCDH1 (protocadherin 1)
- LAMA5 (laminin subunit alpha 5)
- KCNK1 (potassium two pore domain channel subfamily K member 1)
- CDCP1 (CUB domain containing protein 1)
- HSD17B2 (hydroxysteroid 17-beta dehydrogenase 2)
- TBC1D8 (TBC1 domain family member 8)
- LOC112694756 (uncharaterized LOC112694756)
- SMYD3 (SET and MYND domain containing 3)
- ANTXR2 (ANTXR cell adhesion molecule 2)
- DUSP4 (dual specificity phosphatase 4)
- FOS (Fos proto-oncogene, AP-1 transcription factor subunit)
- MACF1 (microtubule actin crosslinking factor 1)
- SDCCAG8 (SHH signaling and ciliogenesis regulator SDCCAG8)
- ITGA3 (integrin subunit alpha 3)
- BRIP1 (BRCA1 interacting DNA helicase 1)
- ACTN1 (actinin alpha 1)
- FN1 (fibronectin 1)
- IMMP2L (inner mitochondrial membrane peptidase subunit 2)
- PPFIBP1 (PPFIB scaffold protein 1)
- HSPA8 (heat shock protein family A (Hsp70) member 8)
- KDM4C (lysine demethylase 4C)
- IFI44L (interferon induced protein 44 like)
- AKAP13 (A-kinase anchoring protein 13)
- PHLDA1 (pleckstrin homology like domain family A member 1)
- TGM2 (transglutaminase 2)
- IVNS1ABP (influenza virus NS1A binding protein)
- HIVEP2 (HIVEP zinc finger 2)
- DOCK4 (dedicator of cytokinesis 4)
- RABGEF1 (RAB guanine nucleotide exchange factor 1)
- RPS6KA3 (ribosomal protein S6 kinase A3)
- ITGB4 (integrin subunit beta 4)
- AGAP1 (ArfGAP with GTPase domain, ankyrin repeat and PH domain 1)
- JAG1 (jagged canonical Notch ligand 1)
- LPAR1 (lysophosphatidic acid receptor 1)
- CD59 (CD59 molecule (CD59 blood group))
- MICAL2 (microtubule associated monooxygenase, calponin and LIM domain containing 2)
- FAM107B (family with sequence similarity 107 member B)
- CSMD2 (CUB and Sushi multiple domains 2)
- PLXNA2 (plexin A2)
- MPRIP (myosin phosphatase Rho interacting protein)
- DIAPH1 (diaphanous related formin 1)
- SULF2 (sulfatase 2)
- NRIP1 (nuclear receptor interacting protein 1)
- TSPAN3 (tetraspanin 3)
- ITPR3 (inositol 1,4,5-trisphosphate receptor type 3)
- MCL1 (MCL1 apoptosis regulator, BCL2 family member)
- PEAK1 (pseudopodium enriched atypical kinase 1)
- SLC4A7 (solute carrier family 4 member 7)
- OSMR (oncostatin M receptor)
- ZSWIM6 (zinc finger SWIM-type containing 6)
- SFPQ (splicing factor proline and glutamine rich)
- BMAL2 (basic helix-loop-helix ARNT like 2)
- DUSP6 (dual specificity phosphatase 6)
- DNAJC5 (DnaJ heat shock protein family (Hsp40) member C5)
- ABLIM3 (actin binding LIM protein family member 3)
- DPYSL2 (dihydropyrimidinase like 2)
- IQCJ-SCHIP1 (IQCJ-SCHIP1 readthrough)
- GPR176 (G protein-coupled receptor 176)
- PITPNC1 (phosphatidylinositol transfer protein cytoplasmic 1)
- SGMS2 (sphingomyelin synthase 2)
- ITGA2 (integrin subunit alpha 2)
- PTPN1 (protein tyrosine phosphatase non-receptor type 1)
- RAI14 (retinoic acid induced 14)
- HSP90AA1 (heat shock protein 90 alpha family class A member 1)
- ERRFI1 (ERBB receptor feedback inhibitor 1)

Decreased expression (100):
GAPDH, HSPA5, PTMA, CLU, AHNAK, HSP90B1, KRT17, IL1RAPL1, TMSB10, RPS6, GOLGA4, TRIO, CANX, MYOF, S100A10, SULF1, GNAS, PHLDB2, ARL6IP1, RPS21, NAMPT, RPLP2, EPB41L1, ARFGEF2, CAV1,
MARCKS, RBM39, PGK1, KTN1, RPL11, FNDC3A, MT2A, PALLD, ITGA6, DLG1, LMNA, RPLP1, KRT6A, CALR, OGA, RPS8, H1-0, GARS1, PDIA3, TMSB4X, HERC4, TOP2A, WASF2, ERC2, MORF4L2,
B2M, RPS19, ANLN, ENO1, TIMP3, SCD, SQLE, NUCKS1, ITCH, SPAG9, DSTN, RPL12, P4HA1, MINDY2, HDLBP, YWHAZ, ZC3HAV1, RPL8, MT1X, IGF2, CAMK2D, NCOA3, KRT14, RPS13, S100A6,
ZCCHC7, S100A9, TKT, NPEPPS, ARID4B, NR3C1, COPB1, VDAC1, LGALS1, TTC3, GRB10, SF3B2, SEC31A, EPRS1, GLYAT, FSCN1, PPDPF, RPL23, PLAT, UBE2H, IGFBP6, ABI3BP, HM13, VCL, RPS14

Gene list: Radotinib_Hs 766T
Radotinib perturbation in Hs 766T cell line (Tahoe Therapeutics)
